Organism: Homo sapiens
Source: Enrichr library LINCS L1000 Chem Pert
Set type: genes differentially expressed after treatment with a drug or compound
Resource: https://clue.io/

Up-regulated or higher (75):
- ABCC1 (ATP binding cassette subfamily C member 1 (ABCC1 blood group))
- ADAM8 (ADAM metallopeptidase domain 8)
- AK4 (adenylate kinase 4)
- AKR1C1 (aldo-keto reductase family 1 member C1)
- AREG (amphiregulin)
- ARG2 (arginase 2)
- ARMCX2 (armadillo repeat containing X-linked 2)
- ATP6V1D (ATPase H+ transporting V1 subunit D)
- BCL6 (BCL6 transcription repressor)
- CD52 (CD52 molecule)
- CEBPD (CCAAT enhancer binding protein delta)
- CRIP2 (cysteine rich protein 2)
- CTSA (cathepsin A)
- CTSB (cathepsin B)
- CXCL6 (C-X-C motif chemokine ligand 6)
- CXCL8 (C-X-C motif chemokine ligand 8)
- CXCR4 (C-X-C motif chemokine receptor 4)
- CYP4B1 (cytochrome P450 family 4 subfamily B member 1)
- DACH1 (dachshund family transcription factor 1)
- DEFB1 (defensin beta 1)
- DFFA (DNA fragmentation factor subunit alpha)
- DIO1 (iodothyronine deiodinase 1)
- DPYSL3 (dihydropyrimidinase like 3)
- ECHDC3 (enoyl-CoA hydratase domain containing 3)
- EPHX1 (epoxide hydrolase 1)
- G6PD (glucose-6-phosphate dehydrogenase)
- H1-2 (H1.2 linker histone, cluster member)
- H2BC21 (H2B clustered histone 21)
- H2BC4 (H2B clustered histone 4)
- H2BC5 (H2B clustered histone 5)
- HBEGF (heparin binding EGF like growth factor)
- HMOX1 (heme oxygenase 1)
- HSPA1A (heat shock protein family A (Hsp70) member 1A)
- KCTD12 (potassium channel tetramerization domain containing 12)
- KDM3A (lysine demethylase 3A)
- KLHL24 (kelch like family member 24)
- LST1 (leukocyte specific transcript 1)
- MAFB (MAF bZIP transcription factor B)
- MMP7 (matrix metallopeptidase 7)
- MSLN (mesothelin)
- MXRA7 (matrix remodeling associated 7)
- NFATC3 (nuclear factor of activated T cells 3)
- OPN3 (opsin 3)
- P4HTM (prolyl 4-hydroxylase, transmembrane)
- PDGFC (platelet derived growth factor C)
- PDZK1IP1 (PDZK1 interacting protein 1)
- PECAM1 (platelet and endothelial cell adhesion molecule 1)
- PHLDA1 (pleckstrin homology like domain family A member 1)
- PLEKHB2 (pleckstrin homology domain containing B2)
- PLIN2 (perilipin 2)
- PLK2 (polo like kinase 2)
- RAB4A (RAB4A, member RAS oncogene family)
- RBM47 (RNA binding motif protein 47)
- RBP1 (retinol binding protein 1)
- RGCC (regulator of cell cycle)
- RHOB (ras homolog family member B)
- RPS4Y1 (ribosomal protein S4 Y-linked 1)
- RSL1D1 (ribosomal L1 domain containing 1)
- SAT1 (spermidine/spermine N1-acetyltransferase 1)
- SDC4 (syndecan 4)
- SLC6A8 (solute carrier family 6 member 8)
- SMAD3 (SMAD family member 3)
- STC2 (stanniocalcin 2)
- TACSTD2 (tumor associated calcium signal transducer 2)
- TIPARP (TCDD inducible poly(ADP-ribose) polymerase)
- TKT (transketolase)
- TOR1A (torsin family 1 member A)
- TPP1 (tripeptidyl peptidase 1)
- TPST2 (tyrosylprotein sulfotransferase 2)
- TSPAN4 (tetraspanin 4)
- UCHL1 (ubiquitin C-terminal hydrolase L1)
- VEGFA (vascular endothelial growth factor A)
- VTCN1 (V-set domain containing T cell activation inhibitor 1)
- ZNF185 (zinc finger protein 185 with LIM domain)
- ZNF91 (zinc finger protein 91)

Down-regulated or lower (78):
ACTG2, ADAMDEC1, ADAMTS1, ADH1B, ADH5, AMIGO2, ANAPC15, ANP32B, ANP32E, APOD, ATF5, BMI1, CADM1, CALR, CENPU, COL21A1, COL3A1, COL5A1, COL5A2, CPM, DEPTOR, DLK1, DMD, DNAJC15, DST,
ETV1, FABP5, GAL, GINS2, GRIA2, GYG2, HACD2, HBB, HPGD, HSPA8, IFIT1, INPP4B, ITM2A, KHDRBS3, MAGEA3, MAPK13, MCM4, MYBL2, PAPSS2, PBK, PCLAF, PDGFRA, PEBP1, PIN1, PLAGL1,
PLP1, PMP22, PRDX2, PTN, PXMP2, RGS2, RRM1, RRM2, S100B, SELENOW, SEMA3C, SFRP1, SGCB, SLC26A2, SORL1, SPON1, STMN1, TENT5A, TGFBI, TIAM1, TOP2A, TOX, TRH, TRMT5, TSPAN8,
UGT2B17, WNT5A, WSB2

Set: LJP005 HCC515 24H-CGP-60474-0.12
